Organism: Mus musculus
Source: Enrichr library TF Perturbations Followed by Expression
Set type: genes differentially expressed after knockdown, knockout, mutation or overexpression of the named gene
Resource: http://www.ncbi.nlm.nih.gov/geo/

Up-regulated or higher (213):
Abcc9, Acaa2, Acadl, Acadm, Acadvl, Aco2, Acta2, Actc1, Acyp2, Adipoq, Amd1, Angptl4, Ank1, Ankrd1, Apoe, Apoo, App, Asb11, Atp2a2, Atp5f1a, Atp5f1c, Atp5f1d, Atp5mc1, Atp5mc3, Atp5pd,
B2m, Bnip3, Bpifa1, C1qbp, C3, Cacybp, Calr, Cdkn1a, Cfd, Cidea, Cish, Ckm, Ckmt2, Clk1, Cmya5, Coq2, Cox4i1, Cox5a, Cox5b, Cox6b1, Cox7c, Cpt2, Creg1, Cs, Ctss,
Cyc1, Cyp2e1, Dbi, Dcn, Ddit4, Ddx3y, Dnaja1, Dstn, Ech1, Eci1, Eno3, Fabp4, Fasn, Fdx1, Fhl2, Gapdh, Cycs, Got1, Gpx3, Grb14, H19, H2bc13, H3f3a, Hadh, Hadhb,
Herpud1, Hhatl, Hint1, Hnrnpab, Hrc, Hsd11b1, Hsp90aa1, Hspa1b, Hspa5, Hspb1, Hspb6, Hspd1, Hsph1, Idh3a, Ifi211, Irs1, Itm2b, Klf9, Lamp1, Dld, Lpin1, Lpl, Maob, Map1lc3a, Mb,
Mdh1, Mdh2, Mgll, Mgst1, Micos10, Mrpl22, Mrpl39, Mybphl, Myh6, Myl2, Myl3, Myl4, Myl9, Myoz2, Myzap, Ndufa10, Ndufa11, Ndufa13, Ndufb3, Ndufb8, Ndufb9, Ndufs1, Ndufs5, Ndufs8, Ndufv1,
Ndufv2, Ndufv3, Nfkbia, Nme2, Noct, Nppa, Nudt4, Oaz1, Ogdh, Ogn, Pam, Pcca, Pdk4, Pgk1, Pigp, Pim3, Plbd1, Plin4, Plin5, Pln, Plpp3, Pnp, Rbp7, Ppa1, Ppargc1a,
Prdx3, Prdx5, Psma2, Psma7, Psmd14, Pyurf, Rabggtb, Rcan2, Retreg1, Rgs2, Rheb, Rhobtb1, Rpl23, Rpl26, Rpl3l, Rpl5, Rpl8, Rplp0, Rplp2, Rps2, Rps26, Rps27a, Scgb1a1, Scgb3a2, Sdhb,
Sdhc, Serping1, Sfr1, Sgcg, Sgk1, Slc25a20, Slc25a4, Slc38a2, Slco3a1, Sln, Snrk, Sox18, Sptan1, Stard10, Sucla2, Suclg1, Tacc2, Tagln, Taldo1, Tecrl, Tesc, Tkt, Tma7, Tmem230, Tmod1,
Tmx1, Tpt1, Tspan3, Ttn, Txnip, Ubc, Uba52, Ucp1, Uqcrb, Uqcrfs1, Vdac2, Ybx1, Zbtb16

Down-regulated or lower (318):
Sorbs2, Etfb, Ndufb2, Hmgb1, Rpl18, Rpl11, Fkbp3, Des, Naca, Cdh2, Prkar1a, Rpl22l1, Mid1ip1, Cpt1b, Slc2a4, Smyd2, Vasp, Col4a2, Rpl36a, Myh7, Sord, Tpi1, Clic5, Eef1a2, Lynx1,
Rpl4, Myadm, Cavin2, Ddx3x, Tspan13, Rpl17, Cox14, Rpl3, Vdac3, Grsf1, Rhob, Ndufa8, Mylk3, Popdc2, Dusp1, Hnrnpk, Col3a1, Ndufs3, Nppb, Pabpc4, Mrpl12, Rps13, Ywhah, Ctnna1, Rwdd4a,
Mlf1, Egr1, Lmod3, Psmb4, Ldhb, Lgals1, Rpl32, Ndrg2, Hadha, Ifitm2, Aqp1, Ndufa12, Cct6a, Nenf, Actb, Trim63, Vcp, Mrps28, Tsen34, Sod1, Dync1li1, Lamtor1, Mrps34, Col6a3, Mgp,
Smyd1, Myl12a, Klhl9, Mrpl55, Uqcr11, Mfap4, Gpc1, Snrpe, Amfr, Osbpl8, Selenow, Adprhl1, Ccng1, Ndufa5, Pdcd5, Paip2, Ivns1abp, Dsp, Pygm, Psmb7, Psmb2, Rpl21, Obscn, Sp3, Rps19,
Ptgds, Nop10, Atp5pf, H1f0, Lum, Mrpl23, Cox6a2, Nfu1, Atp5if1, Sox4, Prpf19, Aplp2, Rabac1, Gdi2, Tmem88, Bcam, Aplnr, Ndfip1, Pxdn, Mlip, Canx, Ltbp4, Ldb3, Atf1, Hspb8,
Ctdsp1, Echs1, Cfl1, Atp1a2, Capza2, Pfkm, Adipor1, Cd200, Srsf5, Smpx, Msn, Gabarap, Synpo2l, Inpp5a, Ctnnb1, Ywhag, Col15a1, Dctn2, Cox17, Rpl41, Lclat1, Cfl2, Bsg, Myocd, Lrpprc,
Cat, Cd34, Mybpc3, Mtus1, Mat2a, Rack1, Xist, Fau, Rps21, Marcks, Phlda1, Qrich1, Morf4l1, Timm10, Slc16a1, Cst3, Pigq, Fsd2, Cyb5a, Tle5, Myom1, Rrad, Mitf, Tmed2, Serf2,
Rps8, Tuba4a, Rac1, Eif4a1, Hmgn1, Tmco1, Srl, Micu2, Cnbp, Hnrnpu, Map7d1, Gja1, Gcsh, Rpl38, Rpl13a, Acox1, Ets1, Ppp2r1a, Mrfap1, Ehd4, Wnk1, Lamp2, Tmem38a, Stk25, Nedd8,
Cd36, Atp5mk, Rps25, Tmsb10, Coxfa4, Coro6, Narf, Rpl36, Jup, Atp1b1, Ndufc1, Tmem256, Plxnd1, Vim, Clic4, Idh2, Tcap, Nr1d2, Gng11, Pfn1, Psmb10, Cnih1, Jph2, Tuba1b, Rpl22,
Slc6a8, Mgst3, Rhoa, Acta1, Pkig, Rps15a, Ppp1cb, Il10rb, Hnrnpul1, Pygb, Pacsin2, Eif4g2, Pmpcb, Dbp, Ybx3, Ctsd, Sar1b, Myom2, Gpsm1, Aldoa, Rps5, Rasl11b, Rps11, Rps20, Gsto1,
Ndufa3, Kcnip2, Nrap, Eif5a, Pdk2, Wdr1, Dynll2, Laptm4a, Nudt3, Ppia, Uqcrh, Eif3f, Rpl27, Cltc, Mrpl14, Klf2, Svil, Cdc42ep3, Pink1, Rpl19, Serpinh1, Perp, Rbm20, Hk1, Crip2,
COX8BP, Rpl35, Rgs5, Cav1, Uqcrc1, Tnnc1, Entpd4, Lamb2, Rps15, C1qtnf9, Cd81, Dnajb9, Ppp1r3c, Rpl6, Lbh, Prdx2, Nrp1, Rpl7a, Eef1a1, Csde1, Calm1, Elob, Iscu, Atp5po, Prkaca,
Ndufa2, Arl6ip5, Fstl1, Lmod2, Parm1, Ptma, Rpl13, Fhl1, Mfn2, S100a1, Actg1, Hspb7, Rpl28, Pkp2, Ptges3, Bag3, Ifngr2, Hectd1

Set: PITX2 KO MOUSE GSE50399 CREEDSID GENE 3059
Study: GSE50399
